Gene list: CPC001 PC3 24H-h 89 dihydrochloride-10.0
Species: Homo sapiens
Database: Enrichr library LINCS L1000 Chem Pert
Set type: genes differentially expressed after treatment with a drug or compound
Resource: https://clue.io/

Up-regulated or higher (21):
ADAMTS8, ADD3, ADH5, ASAP2, ATP2B1, BAHCC1, CALHM2, CASKIN2, CTAGE11P, DPYSL4, GMNN, GPD2, H2BC8, HTR5A, ITGA10, KLHL26, LPCAT4, NOLC1, NOTCH1, RELB, SYNRG

Down-regulated or lower (2):
SLC1A4, ZXDB
